Organism: Homo sapiens
Source: Harmonizome dataset Tahoe Therapeutics Tahoe 100M Perturbation Atlas
Set type: drug perturbation
Association: gene-drug perturbation associations by differential expression of gene following drug perturbation
Measurement: gene expression by RNA-seq

Increased expression (100):
MUC6, HSP90AA1, GPRC5A, TNS4, VEGFA, NDRG1, MUC5AC, EREG, P4HA1, ABHD2, CD46, KLF3, LDHA, AREG, FAM13A, TXNIP, FAT1, TPM4, PLAUR, RPS12, EEF1A1, ATP1B1, B2M, RPS6, FOSL1,
KDM7A, SRRM2, BNIP3L, N4BP2L2, VDR, PPARG, RPL9, MACF1, ERO1A, ITPRID2, GCC2, ABHD17C, HSPA8, CDH17, EIF4B, MUC5B, RNF43, RIGI, CDCP1, SLC20A1, PRSS3, ONECUT3, PTBP3, AVL9, PTEN,
CALB1, ZC3HAV1, TMF1, ATXN1, HIVEP2, RPL37A, UBA6, NEBL, ADD3, B3GNT5, RPS17, ITGA2, RPS3, PTPRR, RHOA, UBE2H, KIF5B, TMEM165, IFIT2, SERPINB1, NR4A1, TNFRSF10B, PERP, BNIP3, SLC35A3,
SSR1, TMEM45B, PRRC2C, SCFD1, EEF2, SPRED1, ITGAV, AKAP9, BMP4, ZNF292, SHB, SNX13, CAB39, ETS2, PLS1, GOLGA4, FHL2, ESYT2, ARHGEF12, ZFP36L2, CAMK2D, SLK, CDK19, UBXN4, CLDN4

Decreased expression (100):
- HSPA5 (heat shock protein family A (Hsp70) member 5)
- NPSR1 (neuropeptide S receptor 1)
- HSP90B1 (heat shock protein 90 beta family member 1)
- SPTBN1 (spectrin beta, non-erythrocytic 1)
- GAPDH (glyceraldehyde-3-phosphate dehydrogenase)
- NALF1 (NALCN channel auxiliary factor 1)
- AHNAK (AHNAK nucleoprotein)
- PTPRK (protein tyrosine phosphatase receptor type K)
- GRIN2B (glutamate ionotropic receptor NMDA type subunit 2B)
- VCL (vinculin)
- TMSB10 (thymosin beta 10)
- LAMA4 (laminin subunit alpha 4)
- LOC112694756 (uncharaterized LOC112694756)
- AGAP1 (ArfGAP with GTPase domain, ankyrin repeat and PH domain 1)
- GMDS (GDP-mannose 4,6-dehydratase)
- SLC35F3 (solute carrier family 35 member F3)
- HNRNPA2B1 (heterogeneous nuclear ribonucleoprotein A2/B1)
- FTH1 (ferritin heavy chain 1)
- H1-0 (H1.0 linker histone)
- EPS8 (EGFR pathway substrate 8, signaling adaptor)
- EHBP1 (EH domain binding protein 1)
- PITPNC1 (phosphatidylinositol transfer protein cytoplasmic 1)
- PDIA4 (protein disulfide isomerase family A member 4)
- FHIT (fragile histidine triad diadenosine triphosphatase)
- GDF15 (growth differentiation factor 15)
- RAB1A (RAB1A, member RAS oncogene family)
- ARL6IP1 (ARL6 interacting reticulophagy regulator 1)
- GPHN (gephyrin)
- TAF1D (TATA-box binding protein associated factor, RNA polymerase I subunit D)
- TRIO (trio Rho guanine nucleotide exchange factor)
- SBF2 (SET binding factor 2)
- POF1B (POF1B actin binding protein)
- MGAT5 (alpha-1,6-mannosylglycoprotein 6-beta-N-acetylglucosaminyltransferase)
- PPP6R3 (protein phosphatase 6 regulatory subunit 3)
- PUM2 (pumilio RNA binding family member 2)
- HDLBP (high density lipoprotein binding protein)
- SLCO1B3-SLCO1B7 (SLCO1B3-SLCO1B7 readthrough)
- RAB3GAP1 (RAB3 GTPase activating protein catalytic subunit 1)
- CANX (calnexin)
- KDM3A (lysine demethylase 3A)
- ACTG1 (actin gamma 1)
- RRBP1 (ribosome binding protein 1)
- RPLP1 (ribosomal protein lateral stalk subunit P1)
- NAB1 (NGFI-A binding protein 1)
- TAS2R14 (taste 2 receptor member 14)
- GREB1L (GREB1 like retinoic acid receptor coactivator)
- EXOC4 (exocyst complex component 4)
- DIAPH3 (diaphanous related formin 3)
- HMGB1 (high mobility group box 1)
- BCAT1 (branched chain amino acid transaminase 1)
- ARF1 (ARF GTPase 1)
- IMMP2L (inner mitochondrial membrane peptidase subunit 2)
- STT3B (STT3 oligosaccharyltransferase complex catalytic subunit B)
- SCD (stearoyl-CoA desaturase)
- RIN2 (Ras and Rab interactor 2)
- AGR2 (anterior gradient 2, protein disulphide isomerase family member)
- DENND1A (DENN domain containing 1A)
- PRKDC (protein kinase, DNA-activated, catalytic subunit)
- THSD4 (thrombospondin type 1 domain containing 4)
- YBX1 (Y-box binding protein 1)
- ECT2 (epithelial cell transforming 2)
- RAD51B (RAD51 paralog B)
- NOP58 (NOP58 ribonucleoprotein)
- UBAP2 (ubiquitin associated protein 2)
- IARS1 (isoleucyl-tRNA synthetase 1)
- ZNF207 (zinc finger protein 207)
- SVIL (supervillin)
- LSAMP (limbic system associated membrane protein)
- MSI2 (musashi RNA binding protein 2)
- SERINC5 (serine incorporator 5)
- PSD3 (pleckstrin and Sec7 domain containing 3)
- TPT1 (tumor protein, translationally-controlled 1)
- HSPD1 (heat shock protein family D (Hsp60) member 1)
- ARID1B (AT-rich interaction domain 1B)
- CLTC (clathrin heavy chain)
- FBXO11 (F-box protein 11)
- HMGB2 (high mobility group box 2)
- REV3L (REV3 like, DNA directed polymerase zeta catalytic subunit)
- HMGA1 (high mobility group AT-hook 1)
- FUS (FUS DNA/RNA binding protein)
- CTBP2 (C-terminal binding protein 2)
- HDAC2 (histone deacetylase 2)
- MDM2 (MDM2 proto-oncogene)
- MAML2 (mastermind like transcriptional coactivator 2)
- PTPRB (protein tyrosine phosphatase receptor type B)
- FMNL2 (formin like 2)
- PKP4 (plakophilin 4)
- RAB10 (RAB10, member RAS oncogene family)
- NSD2 (nuclear receptor binding SET domain protein 2)
- ANKRD10 (ankyrin repeat domain 10)
- ARIH1 (ariadne RBR E3 ubiquitin protein ligase 1)
- PRRC1 (proline rich coiled-coil 1)
- DCBLD2 (discoidin, CUB and LCCL domain containing 2)
- B4GALNT3 (beta-1,4-N-acetyl-galactosaminyltransferase 3)
- HERPUD1 (homocysteine inducible ER protein with ubiquitin like domain 1)
- TRA2A (transformer 2 alpha homolog)
- PNISR (PNN interacting serine and arginine rich protein)
- VWA8 (von Willebrand factor A domain containing 8)
- LMNA (lamin A/C)
- PPP4R3A (protein phosphatase 4 regulatory subunit 3A)

Set: PF-06260933_LS 180
PF-06260933 perturbation in LS 180 cell line (Tahoe Therapeutics)
